Gene set: Resveratrol_HepG2/C3A
Species: Homo sapiens
Database: Harmonizome dataset Tahoe Therapeutics Tahoe 100M Perturbation Atlas
Description: Resveratrol perturbation in HepG2/C3A cell line (Tahoe Therapeutics)
Set type: drug perturbation
Association: gene-drug perturbation associations by differential expression of gene following drug perturbation
Measurement: gene expression by RNA-seq

Increased expression (100):
- AKAP12 (A-kinase anchoring protein 12)
- SERPINA3 (serpin family A member 3)
- TNS1 (tensin 1)
- GBE1 (1,4-alpha-glucan branching enzyme 1)
- TXNRD1 (thioredoxin reductase 1)
- HSP90AB1 (heat shock protein 90 alpha family class B member 1)
- HSPD1 (heat shock protein family D (Hsp60) member 1)
- GPC6 (glypican 6)
- AGAP1 (ArfGAP with GTPase domain, ankyrin repeat and PH domain 1)
- NEDD9 (neural precursor cell expressed, developmentally down-regulated 9)
- SORL1 (sortilin related receptor 1)
- NDRG1 (N-myc downstream regulated 1)
- SVIL (supervillin)
- RPS12 (ribosomal protein S12)
- HIVEP2 (HIVEP zinc finger 2)
- PRAG1 (PEAK1 related, kinase-activating pseudokinase 1)
- RAI14 (retinoic acid induced 14)
- DOCK5 (dedicator of cytokinesis 5)
- SAMD4A (sterile alpha motif domain containing 4A)
- RPL4 (ribosomal protein L4)
- PTTG1IP (PTTG1 interacting protein)
- ARHGAP21 (Rho GTPase activating protein 21)
- GRB10 (growth factor receptor bound protein 10)
- MBNL2 (muscleblind like splicing regulator 2)
- GCLC (glutamate-cysteine ligase catalytic subunit)
- RPL3 (ribosomal protein L3)
- PEG3 (paternally expressed 3)
- SPTBN1 (spectrin beta, non-erythrocytic 1)
- PLOD2 (procollagen-lysine,2-oxoglutarate 5-dioxygenase 2)
- ERO1A (endoplasmic reticulum oxidoreductase 1 alpha)
- ESYT2 (extended synaptotagmin 2)
- FAM13A (family with sequence similarity 13 member A)
- SYNE1 (spectrin repeat containing nuclear envelope protein 1)
- EEF1G (eukaryotic translation elongation factor 1 gamma)
- MAGI2 (membrane associated guanylate kinase, WW and PDZ domain containing 2)
- IGFBP3 (insulin like growth factor binding protein 3)
- CRY1 (cryptochrome circadian regulator 1)
- UACA (uveal autoantigen with coiled-coil domains and ankyrin repeats)
- IGFBP1 (insulin like growth factor binding protein 1)
- EEF2 (eukaryotic translation elongation factor 2)
- CEMIP2 (cell migration inducing hyaluronidase 2)
- FTH1 (ferritin heavy chain 1)
- ENO1 (enolase 1)
- PAWR (pro-apoptotic WT1 regulator)
- AHSG (alpha 2-HS glycoprotein)
- PFKFB3 (6-phosphofructo-2-kinase/fructose-2,6-biphosphatase 3)
- DNAH5 (dynein axonemal heavy chain 5)
- VEGFA (vascular endothelial growth factor A)
- PCBP2 (poly(rC) binding protein 2)
- MCL1 (MCL1 apoptosis regulator, BCL2 family member)
- ERRFI1 (ERBB receptor feedback inhibitor 1)
- PITPNC1 (phosphatidylinositol transfer protein cytoplasmic 1)
- STC2 (stanniocalcin 2)
- RPS17 (ribosomal protein S17)
- ARHGAP9 (Rho GTPase activating protein 9)
- DUSP6 (dual specificity phosphatase 6)
- FOXP1 (forkhead box P1)
- CCL20 (C-C motif chemokine ligand 20)
- DLC1 (DLC1 Rho GTPase activating protein)
- PLIN2 (perilipin 2)
- FOS (Fos proto-oncogene, AP-1 transcription factor subunit)
- FAT1 (FAT atypical cadherin 1)
- BNIP3L (BCL2 interacting protein 3 like)
- FERMT1 (FERM domain containing kindlin 1)
- RUNX1 (RUNX family transcription factor 1)
- PTP4A1 (protein tyrosine phosphatase 4A1)
- MBNL1 (muscleblind like splicing regulator 1)
- TBC1D8 (TBC1 domain family member 8)
- EIF4B (eukaryotic translation initiation factor 4B)
- AAK1 (AP2 associated kinase 1)
- NFE2L1 (NFE2 like bZIP transcription factor 1)
- SLC35F5 (solute carrier family 35 member F5)
- AKAP13 (A-kinase anchoring protein 13)
- CTNNA1 (catenin alpha 1)
- DIAPH1 (diaphanous related formin 1)
- TF (transferrin)
- SNX9 (sorting nexin 9)
- ZNF638 (zinc finger protein 638)
- EEF1A1 (eukaryotic translation elongation factor 1 alpha 1)
- ATP10A (ATPase phospholipid transporting 10A (putative))
- RPL37 (ribosomal protein L37)
- CD109 (CD109 molecule)
- ARFGEF3 (ARFGEF family member 3)
- FOSB (FosB proto-oncogene, AP-1 transcription factor subunit)
- EFL1 (elongation factor like GTPase 1)
- PPP1R15A (protein phosphatase 1 regulatory subunit 15A)
- ATF3 (activating transcription factor 3)
- DCBLD2 (discoidin, CUB and LCCL domain containing 2)
- RB1CC1 (RB1 inducible coiled-coil 1)
- TRIO (trio Rho guanine nucleotide exchange factor)
- TCIM (transcriptional and immune response regulator)
- SEC24A (SEC24 homolog A, COPII component)
- OSBPL10 (oxysterol binding protein like 10)
- DTNA (dystrobrevin alpha)
- ITGA6 (integrin subunit alpha 6)
- RFX3 (regulatory factor X3)
- WWC1 (WW and C2 domain containing 1)
- TCP11L2 (t-complex 11 like 2)
- GFPT1 (glutamine--fructose-6-phosphate transaminase 1)
- PDIA3 (protein disulfide isomerase family A member 3)

Decreased expression (100):
APOB, SERPINA1, IGF2, GPC3, APOA2, FN1, TPT1, TM4SF1, VCL, TRIM26, ACSL4, MT2A, RRBP1, RBM39, GAPDH, TMSB10, STAU1, APOE, A2M, TIMP1, EXT1, RPL11, PDLIM5, TNFSF14, SCD,
ITIH2, PTCHD4, ITPR2, SLC16A3, RPS24, RPS21, AMBP, PTMA, SLC38A2, FBF1, LRMDA, HSP90AA1, NUCKS1, TFPI, HNRNPA2B1, EML4, H1-0, LRRTM4, INTS6, TMEM123, ROCK2, GNAS, STAT1, CALM2, KDM3A,
ACTG1, SLC6A14, ITGB1, DHRS2, HSP90B1, MARCKS, MIDN, KIF21A, TM9SF3, MYL12B, MAP4K4, UBE2D2, FNDC3B, NAP1L1, JUN, MALT1, UTRN, MBNL3, IFI6, NRIP1, EIF4A1, GLG1, RNF213, NFAT5, ZBTB20,
MAGI3, NCOA7, PTPRF, ARID3A, CST3, NKD1, NIPBL, HSPA5, RPLP2, RALY, YWHAB, PDGFB, GNB1, EIF5B, ARHGAP18, MAN1A1, MT1X, HNRNPH1, UGP2, RPL34, BIRC6, ANKRD17, TRA2A, IFIH1, PEG10
